Urethane-453 mg/kg in Water-Rat-Bone marrow-1d
Rattus norvegicus, Enrichr library DrugMatrix

Set type: genes differentially expressed in rat or human cells and tissues after a compound
Resource: https://ntp.niehs.nih.gov/drugmatrix/

Up-regulated or higher (274):
Acta2, Actr10, Akap17a, Akt2, Amfr, Ankrd13c, Anxa1, Arf4, Arhgap11a, Arl8b, Atg12, Atosb, Atp2b1, Atp5f1a, Atp5mc1, Atp6v1a, Bcas2, Bkgd, Bnip3l, Bpgm, Bst1, C17h6orf62-ps1, C18h18orf54, Ca2, Calm3,
Canx, Capn7, Cblb, Ccl6, Ccnt2, Ccz1, Cd1d1, Cd2bp2, Cd36, Cd44, Cd48, Cd53, Cd74, Cdc25b, Cdc42, Cdc50a, Cdca4, Cdv3l1, Chchd3, Churc1, Cic, Cks2, Clec4a3, Clk3, Clta,
Cltc, Cmtm3, Cnn2, Cnot10, Cox7a2l, Coxfa4l3, Cr1l, Cs, Ctse, Cxcl12, Cxxc5, Ddx21, Ddx6, Derl1, Dhx38, Diaph1, Dnajc9, Dnmt1, Dstn, Dusp7, Dync1i2, Dynll1, Ece1, Eef1b2, Eef1e1,
Eef1g, Ehd1, Ei24, Eif3h, Emb, Ewsr1, Fam117a, Fam98c, Fech, Fen1, Fgf9, Fgl2, Fhl1, Fkbp5, Fth1, Fundc1, G3bp2, Gabarap, Gbe1, Gclm, Glod4, Glod5, Glul, Gripap1, H2ax,
H2az2, Hectd1, HIAT1, Hmbs, Hmgb1, Hmgn1, Hnrnpa1, Hnrnpf, Hnrnpk, Hp, Hp1bp3, Hsbp1, Hspe1, Ifit1, Ifrd1, Il16, Ilk, Itgb1, Jchain, Jmjd1c, Kdelr2, Klf6, Kmt5a, Krcc1, Krt15,
Lcp1, Lcp2, Ldhal1, Lgals3, Lgalsl, Lig4, LOC103690178, LOC120101643, LOC120102456, LOC685548, Lsm14a, Ltap1, Lyl1, Lypla2, Lyz2, Magt1, Mapre1, Mau2, Memo1, Mier1, Mki67, Mknk1, Mkrn1, Morc3, Mrpl18,
Mtdh, Mthfd2, Mxd4, Napa, Ncapd2, Ndufb7, Ndufv2, Net1, Nfe2, Nme2, Nnt, Npm1, Nptn, Nudt4, Oas1k, Orai1, Oxr1, Pacc1, Paics, Pcbp1, Pdia3, Pecr, Peli1, Pgk1, Pip4k2a,
Plbd1, Pon2, Prim1, Prps1, Psenen, Psma2, Psma4, Psma6, Psmb4, Pten, Ptpn11, Ptpn6, Ptprc, Qki, Rab21, Rab5if, Rab6a, Ran, Ranbp9, Rb1, Rbm25, Rbm3, Rbm39, Rbm8a, RBMXRT,
Rnasek, Rnf10, Rpl10a, Rpl23, Rpl29, Rpl32, Rpl35a, Rpl6, Rps11, Rps19, Rps5, Rps7-ps20, Rps8, Rpsa, Rraga, Rreb1, Rrm1, RT1-Da, RT1-DMb, Selenof, Selenoh, Selenow, Sertad2, Slc40a1, Smap2,
Snrnp200, Snrpel1, Snx2, Son, Sparc, Spop, Srgn, St3gal6, Stard7, Stk38, Stmn1, Stradb, Sub1, Sypl1, Tacc3, Tacr1, Tceal8, Tcp11l2, Tfrc, Tgoln2, Thada, Tmcc2, Tmed2, Tmem183a, Tmod1,
Tmod3, Tpm4, Tram1, Tspan3, Ttyh3, Txn1, Txnip, Uba2, Uhrf2, Uqcrh, Usp7, Vdac3, Wdr1, Wdr26, Xpo7, Ybx3, Yipf4, Ywhae, Zc3h15-ps3, Zfand6, Zfp638, Zfx, Zmat2, Zmynd8

Down-regulated or lower (326):
Abcb6, Trim28, Gtpbp2, Gmfg, Tjap1, Baat, S100a4, Prg2, Cnot9, Supt16h, Mpst, Mrpl32, Smco4, Ppp1cb, Gstp1, Anapc2, Pcna, Ccng1, Pglyrp1, Hbs1l, Axin1, Cndp1, Prf1, Npc2, Cdr2,
Srsf3, Hk1, Cib1, Sert1, Lsp1, Ubqln4, Urod, Tubb4b, Cox5a, Aif1, Cops9, Ahcy, Chst10, Rpl39, Itm2c, Ubl4a, Ap2m1, Tpt1, Mogs, Pom121, Arhgdib, Banf1, Atp6v1c1, Pklr, Dctpp1,
Ghdc, St3gal5, Imp4, Dot1l, Adora3, Cep85, Bach1, Dennd4b, Atp1b1, Pgls, Emc6, Top1, Dnase1l3, Clk4, Ppp1r9b, Hspa8, Pcsk7, Fbl, Flna, Sfr1, Cdca8, Mgat3, Tmem256, Tubb5, Ndufb8,
Eif4e, Mybl2, Rps6, Kcna2, Atg101, Papss1, Hdac1, Kansl2, Smad5, Sfpq, Prdx2, Vwf, Bsg, Copz1, Orm1, Pip5k1c, Alad, Sgta, Mrpl28, Eva1b, Nkg7, Psmb3, Isca2, Nup210, Jtb,
Erp29, Cops4, Tnpo3, Wbp2, Psmb10, Psmb7, Srd5a3, Mag, Ccr5, Unc119, LOC366772, Psmc2, Clns1a, Cmtm7, Mrps5, Adra1b, Prkag1, Kel, Psmc4, Actl6a, Ptpa, Myo9b, Psme1, Rmnd5a, Setd1a,
Rps10, Ppp1ca, Hmgb2, Eif4g2, Kat2b, Polr2i, Lcn2, RGD1564906, Coa5, Dek, Hmga2, Spc24, Bloc1s2, Rhoc, Serp1, Abcf1, Ptprj, Gemin2, Cyb561a3, Sae1, Rps17, Anapc15, Isca1, Atp5mc3, Akr1a1,
Gatad2b, Map2k5, Pts, Ibsp, Psmd3, Anp32e, Tmem50a, Csde1, Pik3cd, Lyar, Eif5, Rhog, LOC682398, Eif3g, Prpsap2, Capn15, Slc6a18, Rack1, Gss, Sars1, Ldha, Dapk1, Tarbp2, Grn, Scoc,
Tnfsf12, Tmem223, Sms, Lsm5, Mrps35, Stmp1, Gnb1, S100b, Mbd3, Vdac2, Zfp219, Plac8, Fancd2, Inhbe, Prph, Kmt2b, Rgr, Cnppd1, Polr2c, Cyb5a, Mpp1, Cnp, Cdk1, Cggbp1, Ndufb11,
Ywhah, Sar1b, Igfbp5, Vim, Hopx, Atp5f1c, Dusp2, Ptpn7, Faap24, Rexo2, Smox, Tor1aip1, Lsm8, Slpi, Larp7, Cc2d1b, Tardbp, Hck, Psme4, Macroh2a1, Rbbp7, C1qa, Lrg1, Tmpo, Slc7a1,
Rps20, Ncln, Naxe, Psmd11, Alas2, Syk, Rnpep, Ppp1r18, Dpp7, Pcyt1a, Hnrnpm, Pan3, Msrb1, H1f0, Farsb, Git2, Ctdsp1, Nrbp1, Khk, Mcpt1, Ndufs7, Atp6v0b, Adora1, Tmed10, Taldo1,
Anpep, Marchf6, Dhrs1, Timm13, Nptxr, Cstb, Kcnn4, Trir, Srsf5, Prpf3, Limd2, Lig1, Prc1, Fcnb, Ywhag, Arl4a, Eif4a1, Eif2s1, Usp3, Pttg1ip, Psmd2, Babam2, Slc7a7, Puf60, Tprg1l,
Rps15, Mmp9, Capg, Sdhb, Cdk11bl1, Rps3a, Hipk1, Ctbp1, Mmp14, Acp5, Nlgn2, Odc1, Ppm1f, Pmvk, Septin1, Gata1, Ptpn18, Ucp2, Hal, Minpp1, Gda, Tpsb2, Triobp, Dlgap5, Lamp1,
Vps29, Tmem14c, Rpl10, Tmem176a, Sf3b2, Fcna, Nup88, Pop7, Pcmtd2, Lamtor1, Bag6, Psmd13, Ypel3, Gsta2, Rapsn, Chd3, Arf5, Rpl12, Rpl21, Atp5mc2, Golga4, Rnps1, Ncaph2, RGD1561181, Tyrobp,
Gtf2b
